Organism: Rattus norvegicus
Source: Enrichr library TG GATES 2020
Set type: genes differentially expressed in rat or human cells and tissues after a compound
Resource: https://toxico.nibiohn.go.jp/english/

Genes (186):
Csrnp1, Got1, Lmo7, Pde4b, Ppcs, Wasf1, Gstt3, Pptc7, Cirbp, Rnf144b, Slc25a32, Por, Rnpc3, Frzb, Tifa, Ifrd1, Pnisr, Rnf19a, Tent4a, Lrrc8c, Zfp618, Dipk2a, Nim1k, Gadd45a, Klf3,
Sesn2, Trib3, Fam222a, Arfrp1, Frk, Acyp1, Lpar6, LOC100912622, Apbb1ip, Stim2, Dcaf13, Pabpc1l2a, MTERF1A, Tcf7l2, Esrrg, Atxn7l1, Birc2, ALDR5, Ube2g2, Rhob, Tmem63b, Trib1, Klhl25, LOC102554026, Rapgef5,
Efna5, Pfkfb3, Xbp1, P2ry2, Bco1, Atg12, Ablim3, Bcl2l2, Anks4b, Paip1, NAIP3, Rnd3, Cib2, C1h11orf24, Ldaf1, Arrdc3, Tgfb3, Lss, Gadd45g, Zbtb11, Ppargc1a, Klf9, Irf2bp2, Baiap2l1, Pkdcc,
Dusp6, Ogt, Slc25a15, Btg2, GM20498, Rbm7, Zng1a, Dapk1, Glyat, LOC100912167, Sdc4, Coq10b, LOC102546432, Igip, Id4, Noct, Plau, Slc16a6, Isg20, Irx1, Rb1, Phf8, Luc7l3, Acer2, Rsrp1,
Arhgef26, Srsf4, Pmepa1, Bhlhe40, Map2k6, Gadd45b, Mid1ip1, Pla2g12a, Brd10, Slc25a25, Jun, Tppp, Arhgef3, Foxp1, Ints6, Hnrnpdl, Nufip2, Dipk1a, Rtp3, Slc38a2, Clec4a3, Ppp2r2a, Pdk4, Atxn2, Ednra,
Myorg, Fkbp5, Mfsd2a, Mdfic, Tsku, Klf11, Pold3, Cd300a, Rassf6, Spsb1, Ggps1, Cdc23, Bcl2l11, Osgin1, Polr1f, Rgs2, Phtf2, Zfp800, Sema6a, Tubb6, Sik1, Tsr1, RGD1559600, Lyst, Dyrk2,
Tat, Tent5a, Chd7, Pspc1, Tbpl1, Mmp14, Marveld1, LOC100910424, Tfec, Med13, Gbp2, Onecut2, Lilra5, Ahctf1, Onecut1, Upf2, Evi2b, Pex39, Insig1, Lpin1, Thoc5, Rab30, Meis1, Brms1l, Ankrd44,
Pla2g4a, Mt2, Sys1, Thumpd1, Apobec1, Gipc3, Nceh1, Arrdc4, Jund, Tmem51, Lrrfip1

Gene list: 3hr chlorpromazine
